CPC006 A673 6H-geldanamycin-10.0
Homo sapiens, Enrichr library LINCS L1000 Chem Pert

Set type: genes differentially expressed after treatment with a drug or compound
Resource: https://clue.io/

Up-regulated or higher (106):
- EIF4B (eukaryotic translation initiation factor 4B)
- ATP6V1C1 (ATPase H+ transporting V1 subunit C1)
- PLSCR2 (phospholipid scramblase 2)
- CNTN1 (contactin 1)
- REX1BD (required for excision 1-B domain containing)
- PSORS1C2 (psoriasis susceptibility 1 candidate 2)
- CRB1 (crumbs cell polarity complex component 1)
- AAK1 (AP2 associated kinase 1)
- DNAH9 (dynein axonemal heavy chain 9)
- GAR1 (GAR1 ribonucleoprotein)
- C5 (complement C5)
- RPA2 (replication protein A2)
- TRPM3 (transient receptor potential cation channel subfamily M member 3)
- COQ8A (coenzyme Q8A)
- PLXNB1 (plexin B1)
- ZNF586 (zinc finger protein 586)
- ACVR1B (activin A receptor type 1B)
- PPP1R14B (protein phosphatase 1 regulatory inhibitor subunit 14B)
- CBLL1 (Cbl proto-oncogene like 1)
- PCDH7 (protocadherin 7)
- SLC25A16 (solute carrier family 25 member 16)
- GJD2 (gap junction protein delta 2)
- ITGA2 (integrin subunit alpha 2)
- TUBB6 (tubulin beta 6 class V)
- CNOT7 (CCR4-NOT transcription complex subunit 7)
- BBLN (bublin coiled coil protein)
- FLAD1 (flavin adenine dinucleotide synthetase 1)
- BOP1 (BOP1 ribosomal biogenesis factor)
- JUN (Jun proto-oncogene, AP-1 transcription factor subunit)
- EPOR (erythropoietin receptor)
- PHGDH (phosphoglycerate dehydrogenase)
- EPN2 (epsin 2)
- MVB12B (multivesicular body subunit 12B)
- SPPL2B (signal peptide peptidase like 2B)
- MAP4K5 (mitogen-activated protein kinase kinase kinase kinase 5)
- CRTAP (cartilage associated protein)
- HSPH1 (heat shock protein family H (Hsp110) member 1)
- SLC30A10 (solute carrier family 30 member 10)
- DDX4 (DEAD-box helicase 4)
- NRP1 (neuropilin 1)
- MELK (maternal embryonic leucine zipper kinase)
- DYNC2LI1 (dynein cytoplasmic 2 light intermediate chain 1)
- STIMATE (STIM activating enhancer)
- PCK2 (phosphoenolpyruvate carboxykinase 2, mitochondrial)
- ASGR1 (asialoglycoprotein receptor 1)
- HCG4B (HLA complex group 4B)
- SLC27A3 (solute carrier family 27 member 3)
- ERLIN1 (ER lipid raft associated 1)
- MMP1 (matrix metallopeptidase 1)
- IL16 (interleukin 16)
- CRTC3 (CREB regulated transcription coactivator 3)
- BSPRY (B-box and SPRY domain containing)
- AQP8 (aquaporin 8)
- GLRA3 (glycine receptor alpha 3)
- ARSD (arylsulfatase D)
- RBMS1 (RNA binding motif single stranded interacting protein 1)
- HNF4G (hepatocyte nuclear factor 4 gamma)
- DNTTIP2 (deoxynucleotidyltransferase terminal interacting protein 2)
- MBNL1 (muscleblind like splicing regulator 1)
- DICER1 (dicer 1, ribonuclease III)
- IGFBP1 (insulin like growth factor binding protein 1)
- ADGRB1 (adhesion G protein-coupled receptor B1)
- APEH (acylaminoacyl-peptide hydrolase)
- SPIDR (scaffold protein involved in DNA repair)
- PKLR (pyruvate kinase L/R)
- FRS3 (fibroblast growth factor receptor substrate 3)
- BAHD1 (bromo adjacent homology domain containing 1)
- DVL1 (dishevelled segment polarity protein 1)
- ASMTL (acetylserotonin O-methyltransferase like)
- CPED1 (cadherin like and PC-esterase domain containing 1)
- IGHM (immunoglobulin heavy constant mu)
- NREP (neuronal regeneration related protein)
- RAB11FIP2 (RAB11 family interacting protein 2)
- PTMA (prothymosin alpha)
- REEP4 (receptor accessory protein 4)
- ADCY2 (adenylate cyclase 2)
- SOX11 (SRY-box transcription factor 11)
- AP2S1 (adaptor related protein complex 2 subunit sigma 1)
- ENSA (endosulfine alpha)
- BCL2L14 (BCL2 like 14)
- ALPG (alkaline phosphatase, germ cell)
- ATP2B2 (ATPase plasma membrane Ca2+ transporting 2)
- CCL25 (C-C motif chemokine ligand 25)
- CDHR1 (cadherin related family member 1)
- NPEPL1 (aminopeptidase like 1)
- ADH5 (alcohol dehydrogenase 5 (class III), chi polypeptide)
- DMPK (DM1 protein kinase)
- SPINK2 (serine peptidase inhibitor Kazal type 2)
- C1QA (complement C1q A chain)
- C1orf56 (chromosome 1 open reading frame 56)
- HEY1 (hes related family bHLH transcription factor with YRPW motif 1)
- PPP1R9A (protein phosphatase 1 regulatory subunit 9A)
- IDUA (alpha-L-iduronidase)
- SRC (SRC proto-oncogene, non-receptor tyrosine kinase)
- HS2ST1 (heparan sulfate 2-O-sulfotransferase 1)
- BUB1 (BUB1 mitotic checkpoint serine/threonine kinase)
- GRID2 (glutamate ionotropic receptor delta type subunit 2)
- HSP90B1 (heat shock protein 90 beta family member 1)
- MNAT1 (MNAT1 component of CDK activating kinase)
- POLD4 (DNA polymerase delta 4, accessory subunit)
- ASRGL1 (asparaginase and isoaspartyl peptidase 1)
- STX1A (syntaxin 1A)
- RPA1 (replication protein A1)
- ACVR2A (activin A receptor type 2A)
- C2CD5 (C2 calcium dependent domain containing 5)
- PNOC (prepronociceptin)

Down-regulated or lower (46):
ABCC5, ACOX3, ADD3, ALDH3A1, ALDH3A2, ALPL, AMDHD2, AQP7, ARID3B, ARID5B, ART3, ATN1, ATP2A3, BET1, BMP15, CARMIL1, CD93, CDC25B, CDC42EP4, CLDN7, COL4A3, COMMD8, CPNE6, CSNK2A1, CYLD,
DHRS7, DKK3, DYRK1B, FAM182B, FASTKD5, FBXO5, FH, GPX1, HDAC6, HTR5A, IDH2, IFT74, KCNA2, KLHL20, PLCB3, SPDL1, TGFB2, TJP1, VCL, ZMIZ1, ZNF512B
